Set: CPC006 A375 24H-pnu 74654-80.0
Species: Homo sapiens
Database: Enrichr library LINCS L1000 Chem Pert
Set type: genes differentially expressed after treatment with a drug or compound
Resource: https://clue.io/

Up-regulated or higher (72):
OGFRL1, ASRGL1, CDH3, SLC27A3, APEH, DTNA, ENDOU, CNMD, PLCE1, ODR4, ANP32A, ARSD, PTK2B, AKR1B1, HEMK1, C2CD5, NABP1, PRCP, CCND2, RFC5, TAOK1, CHMP1B, CEP76, DOCK6, ABAT,
EDEM3, AURKA, COLEC12, EI24, ZNF84, JPT2, CCND1, NR0B1, GLP2R, CBLL1, ATXN2L, CCL25, ASIC2, RAB2A, FOXC2, DNAH9, NR0B2, PAX4, ARL4A, CTBP2, ABI2, WASHC3, C11orf71, NPR1, GRID2,
ZNF839, ZNRF4, NOSIP, PPARG, HOMER2, P4HA2, SMNDC1, AAMDC, ADCY2, ALDH3A1, CPD, HNRNPAB, ZP2, DDB2, TFCP2, LONP2, DNASE1L2, CCDC59, LOC220594, BTF3P11, MIIP, SNCA

Down-regulated or lower (64):
ACTR5, AKTIP, ALDH3B1, AMD1, AMDHD2, APPBP2, ARSL, ART3, ASAP3, ASGR2, ASPH, ATG12, ATP8B4, BABAM2, BBIP1, BCAR3, C6orf62, CADM4, CALR, CAPRIN2, CASKIN2, CCNC, CD69, CDK2AP1, CHL1,
CHN2, CLIC4, CNPY2, CNTLN, COL4A6, CRY2, DCK, DKC1, DLD, DNAJC1, DUSP3, EBP, EPB41L1, ETF1, FAM114A2, GAPDH, GHR, GMNN, GPLD1, GRN, H2BC5, KCNN2, KIFBP, LSR, MYL9,
NDUFS3, NPRL3, NRXN2, PEBP1, PIK3R3, POU4F2, POU4F3, RADX, RETREG2, RPL23AP7, RPL39L, STAT5B, TRPM3, WASF3
